A 803467
Homo sapiens, Enrichr library Proteomics Drug Atlas 2023

Set type: proteins whose abundance changes after treatment with a compound
Resource: https://www.nature.com/articles/s41587-022-01539-0

Up-regulated or higher (145):
ABLIM2, ACTN3, ADCY10, ADIPOR1, AHR, ALDH1L2, ALS2CL, ANKRD10, ARHGEF28, ATAD2B, ATP13A2, ATP7B, AXL, BDP1, BMP8A, BMPR1B, BRD10, BTBD3, C2CD3, CABLES1, CACNA1E, CCDC158, CDC14A, CDKN1A, CEP44,
CKS2, CNBP, CNST, CPA4, CROCC2, CST6, CYP24A1, CYTH3, DMTF1, DNAH14, DNAH2, DNAH6, EEF1A1, EIF3C, EIF4EBP1, EPHX4, EPOP, ERC2, FAAH, FAM110C, FAM171A2, FN1, GABPB1, GAS2L1, GGACT,
GLI4, GSTM4, HAUS7, HBA1, HHEX, HS6ST1, IDUA, ITPR1, JAG1, JDP2, KBTBD6, KDM6B, KIAA0825, KLHDC3, KLK10, KRAS, KSR2, LMO4, LRP10, MAGEA12, MAP3K9, MBNL2, MCPH1, MFAP3, MFAP3L,
MGLL, MICB, MIDN, MT1X, MTMR3, MYADM, MYH13, MYH7B, MYO7B, MYORG, NFIB, NFKBIE, NR1D2, NXT2, OSBPL2, OSER1, PARPBP, PIP4P2, PLD6, PPP1R14C, PRR3, QTGAL, RARA, RASA2, RASSF2,
RCBTB1, RCHY1, RDH14, REXO5, RFXAP, RGPD2, RMI2, RPL31, RYK, SAMTOR, SAXO6, SEMA3C, SERPINB8, SHANK3, SINHCAF, SLC25A28, SOCS2, SQSTM1, SS18, TBC1D13, TDG, TECPR1, TIMM8A, TMC7, TMEM87B,
TMEM94, TOP1MT, TPM4, UNC80, USP48, UST, VEZF1, VMA12, VPS13A, ZBTB4, ZDBF2, ZNF146, ZNF169, ZNF226, ZNF239, ZNF367, ZNF696, ZNF711, ZNF780A, ZRSR2

Down-regulated or lower (149):
ACTBL2, ADGRF1, AGTPBP1, ALDH1A1, ALDH1A2, ALDH1A3, AMACR, AMOT, ANKEF1, ANKRD36C, APBA3, APOB, APOBEC3C, ARF3, ARF4, ARF6, ARHGEF4, ARL2, ASCC1, BBS1, BET1, CCDC9, CD151, CD276, CES3,
CLASP1, CLDN7, COX19, CTNND2, DDX46, DNM1, DOCK11, DTNA, ENO1, ENPP5, EPB41L5, EPHA5, ERG28, ETAA1, F8, FADS1, FAM241B, FBXO46, FDFT1, FGG, FRRS1, GCAT, GJC1, GNAI1, GPHRA,
GRAMD1A, H1-2, HMGCR, HMGCS1, HOMEZ, HSD11B2, IDH1, IDI1, IFIH1, IFITM3, ITM2B, ITPK1, JRKL, KMT2C, KMT5B, LAMP1, LAMTOR4, LMF2, LSM10, MADD, MAP3K20, MEGF8, METRN, METTL25, MKS1,
MORC4, MSMO1, MTCH1, MYH4, MYRF, NAGPA, NCSTN, NDUFA6, NOVA1, NR2F2, NR4A2, NRBP2, NUDT16, PCBP4, PEX12, PITX2, PLA2G6, PNPLA2, PRXL2A, PSMC1, RAB10, RAD52, RALGAPA1, RASSF3, RBL2,
REEP1, RELT, REPS2, REV3L, RNF141, RPS6KB2, SCD, SERINC5, SIDT2, SLC39A4, SLC41A1, SLC4A3, SMC1B, SMPDL3B, SNX7, SON, SPPL2A, SQLE, TANC2, TIPE1, TLL2, TMC4, TMED5, TMEM106B, TMEM64,
TNFRSF21, TREX1, TRIM23, TSC22D2, TSKU, TTYH3, TUBAL3, TXNDC11, UBE2W, UGCG, UNC93B1, UQCRC2, USP11, VAV1, XBP1, ZBED2, ZFP62, ZNF268, ZNF536, ZNF57, ZNF581, ZNF616, ZNF675, ZNF92
